Thp H37Rv H37Ra Bcg GSE162729 1
Homo sapiens, Enrichr library RNAseq Automatic GEO Signatures Human

Study: GSE162729
Set type: genes differentially expressed between conditions of a GEO RNA-seq study

Up-regulated or higher (250):
DDB1, RTN4RL2, TRIM52, PNOC, TIPARP, SULT1B1, IRGQ, AHRR, ANKRD1, H2AC19, ABCA2, CD109, COL6A1, UCN2, ATP1B2, EP300, SERPINE1, PPIF, SLC6A6, CAPNS1, GLIS3, GOLGA3, FGF13, TGM3, KDM3A,
RAB3B, ANKRD11, SHANK1, TXNRD1, CRYAB, GPI, CHSY1, ANKH, FCRL5, MMP1, RC3H1, CDKN1C, TCIRG1, THBD, RAPH1, SOX13, KCNJ6, GPR158, PDK3, HLA-DQA1, HIPK2, MIPOL1, PLXNA3, MT1G, DOCK6,
HCFC1, FRK, XKRX, TUBB3, SLC2A3, ERO1A, ADAM32, SLC2A1, AHNAK, ATP13A3, ZNF395, SLC2A5, TNS1, DYNC1H1, CCL3, IZUMO4, E2F7, TCAF2, CYP27C1, TXNIP, MICAL2, HMGCS1, FASN, MMP12, PTPN6,
MAP1B, GBE1, MMP19, MAPK8IP3, BNIP3, ATP2A3, TM4SF1, SSH1, VGF, ACP5, SMAP2, GPR68, SERPINB2, PAM, VAMP1, APLP1, MTSS2, ASTN2, RAB17, H1-2, IGFN1, MIDN, CFAP69, NAALADL2, KITLG,
P4HB, RNMT, UBR4, SLC16A6, FCAR, MIF, CLU, ICAM5, SPTLC3, COL6A3, MYLK3, RP11-206L10.2, XIRP1, PGK1, PRPF8, SLC17A7, RASL11A, ANPEP, PINLYP, MYRF, PXYLP1, NPTX1, IDI1, NOPCHAP1, ALDOC,
FOSL1, TELO2, ESPL1, USP11, HILPDA, INSIG1, TPI1, OR11A1, SPG7, CD226, GFPT2, NEDD4L, MDC1, PORCN, INTU, GPAT3, TTC28, GCLM, USP9X, CSPG4, SZT2, ADM, HOOK3, WDR45B, BNIP3L,
TUBB4A, CYP46A1, EEIG1, ARRDC4, EVI2B, OPLAH, ADGRG1, KMT2D, C5orf34, FGF23, SEC16A, ETV3L, PLEC, LDHA, FCHSD1, PLEKHH2, RBM3, MROH1, OPHN1, HPCAL1, TPPP, ZNF160, FBXO15, ALKBH5, ENO2,
AGO2, GPC1, NOMO1, ZMIZ1, TSPYL2, FLNC, PLXNB3, CYP1B1, LAMA5, CA12, MYO1B, TNFRSF10D, GNRHR2, ZC3H11D, POMT1, ODC1, PLOD2, PITPNM2, GAPDH, CDCP1, EHD2, SPTAN1, LONRF2, JARID2, MT1F,
ABTB2, PLA2G2D, LTBP4, PIPSL, AGAP1, ALDOA, FZD3, RPTOR, SUV39H1, MMP9, POLR2A, STAC2, EP400, TUBA4A, ADSS1, P4HA1, HLA-V, MT1X, TNFRSF11A, MT2A, MAPK1IP1L, SLC6A8, GNS, SMTN, NDRG1,
RP11-814E24.1, SEPTIN9, ZNF66, CFAP54, CD59, ETV3, CDKN1A, TRERF1, MID1IP1, RP11-749H20.3, LAMA4, LDLR, PNCK, SCD, CXCR4, HSPB7, MT1E, OGA, PPFIA4, ATRN, NLGN2, MAST4, KCNF1, TM4SF19, MROH7

Down-regulated or lower (250):
NCF2, CARS1, PDP1, SLC39A11, CITED4, ARRB2, ATF3, OAS2, CD52, PLAU, INHBE, PSMB8, FCMR, ERP29, SENP6, OAS1, PTDSS1, LRRC4B, PARP8, OLR1, BRI3, SERPING1, TMEM87B, IFI44, SP100,
KCTD12, CYBB, TAC4, IFITM1, PSAT1, CEMIP, KCNJ2, RFTN1, AIM2, PLEK, IFIT1, LPL, YBX3, NCAM2, MB, CTSS, DDIT4L, MX1, ADD3, ADAMDEC1, HLA-C, CSTA, ANOS1, ADRA2B, ACP3,
HS3ST3B1, IFIT2, DACT1, KCNJ5-AS1, SRGN, IL4I1, FOXP4, SLC7A7, P2RX4, SSTR2, PIM1, TEX9, MARS1, GNLY, BTN3A2, MRC2, IFIT3, VASP, USP18, STAT1, BID, REEP3, BHLHE41, ATP6V0D2, IFI35,
IRAK1, MX2, RAB20, SH3KBP1, EGLN1, ATP2B2, CHRNA3, DUSP2, INAVA, SLC39A10, DNPH1, CXCL16, PCDH20, MICAL1, TRIM22, CCT5, STK38L, BMP2, IFITM3, IL24, RIGI, PLA2G4C, VSIG4, ASAH1, ATF4,
MRAS, NLRC5, HLA-A, MFSD1, DRAM1, CDK18, SLC11A1, SERPINE2, LMO2, APOE, PRAM1, PHGDH, RPE, RIN2, MMP7, SCRN1, CCL20, LITAF, PLEKHO1, QPCT, DTNBP1, PIK3AP1, AFAP1L1, HAVCR2, BMI1,
TLR4, YARS1, VOPP1, GIT1, SNTB1, SEL1L3, PSMB9, SLAMF6, CEBPG, CPM, PTP4A3, PSD3, ITPKB, HLA-DRB1, SHMT2, ITPR3, KCNQ4, PTPMT1, ASNS, TNFAIP6, BCL2A1, RHOBTB2, VASH1, NEDD9, FHL1,
TFRC, G0S2, SDSL, SLC38A1, CTD-3214H19.16, ASS1, IFI27, NCAM1, SHISA5, ABRACL, APOC1, FBP1, TGFBI, RPL26, IFIH1, CCDC162P, SOX4, OAS3, RNF13, UBE2J1, NXN, PPT1, NR1H3, SDS, NCAPH,
FCHO1, IFI16, S100A9, TRIM69, RPL36A, FN1, GDF15, CBFB, SLC1A5, CCR1, COL4A2, PSME2, MTHFD2, NUP210, LGALS3BP, CD164, XPOT, EPSTI1, ELN, SNX10, LY6E, SYTL3, EIF2AK2, LAIR1, CD53,
TMEM123, AARS1, ADCK2, MYEOV, CAPG, CD14, FLI1, CBS, LAP3, IL1R2, RPS19, PLXDC2, HNMT, COL24A1, SIGLEC1, BPI, PTK7, CNPY3, SLC6A12, BTG1, ENG, RAI14, PCK2, TEX264, PPBP,
FAR2, GNAQ, CIAO1, COL8A2, LGALS9, RCAN1, SCARB2, PLSCR1, AQP1, SLC44A2, P2RX7, PARP14, MSR1, RDX, ARHGEF1, PARP9, SLC9A7P1, WARS1, FGR, RPSA, SAMHD1, SLC7A2, ALDH2, GAS7, SLITRK4
